Organism: Mus musculus
Source: Enrichr library RNA-Seq Disease Gene and Drug Signatures from GEO
Set type: genes differentially expressed between conditions of a GEO RNA-seq study
Resource: http://www.ncbi.nlm.nih.gov/geo/

Up-regulated or higher (497):
Cbarp, Aldoc, Adora2a, H2-D1, Rab5c, Erp29, Nmt1, Aars1, Rpl36a, Tac1, Egr1, Rpl6, Rpl24, Plekhb1, Nnat, Mbp, Rpl3, Pitpnm1, Gm21988, Anapc5, Sars1, Rps17, Rplp0, Ap1s1, Alad,
C1qb, Gm15387, Adcy5, Agt, Inf2, Pebp1, Slc25a23, Eif3h, Hexb, Nefm, Rps18, Nsfl1c, Erh, Ndufs8, Map1a, Snrpn, Mt3, Tmem176b, Pld3, Tmem179, Ndufa3, Man2b1, Ptk2b, Abhd12, Prdx5,
Pmm1, Tcp1, Eif4b, Samd14, Pcdhga8, Uchl1, Sh3bgrl3, Stmn4, Cotl1, Selenom, Morf4l1, Napa, Atp5f1b, Ndufa8, Rpl32, Rpl23a, S100b, Jph3, Sh3glb2, Uqcrc1, Rpl13, Camk2b, Ubald1, Baiap3, Pfn1,
Pea15a, Sart1, Arc, B2m, Rpl28, Ndufa2, Ubc, Psmb7, Tkt, Serf2, Ociad1, Cox4i1, Nop53, Prkaca, Park7, Nrgn, Rps23, Scn4b, Rpl12, Cadm4, Mtrnr2l7, Rps3, Sult4a1, Gm29216, Pfdn5,
Thy1, Rpl31, Ywhae, Maged1, Ndufa13, Gapdh, Ldhb, Cd63, Hexa, Ndufa5, Cfl1, Rpl8, Rps6, Nme7, Nphs1, Ctsd, Bsg, Rps14, Gnai2, Rps21, Rps8, Wfs1, Tuba4a, Hk1, Ecel1,
Tspyl4, Cenpb, Aamp, Rpl13a, Ndufv1, Cend1, Ndufb9, Rps7, Prdx6, Pagr1a, Igfbp2, Ctss, Prkcz, Tomm6, Rpl3-ps1, Ctsa, Cct4, Ttr, Ctsl, Prkar1b, Ddb1, Cd81, Tubb3, Rpl41, Ndufa11,
Tuba1b, Aldoa, Grn, Akt1, Pgk1, Dnajc7, Idh3b, Cox7a2l, Rps9, Mdh1, Aip, Ndufb11, Rpl39, Tomm7, Rps11, Uqcrh, Snrpd2, Pla2g7, Gfap, Il17re, Adprh, Cst3, Gabarapl1, Ctsb, Rrbp1,
Myl6, Tubb2a, Fau, Klf13, Aplp1, Cox5b, Dynll1, Ppia, Pja1, Npm1, Rpl35a, Pcp4l1, Atp5pb, Dbi, Nucleolin, Atp5mc1, Drap1, Hint1, Pnma8b, Rplp2, Ptpn5, Cox6b1, Apod, Nme1, Mrfap1,
Csnk1g2, Ptpn11, Rgs9, Cdc37, Mpeg1, Raph1, U2af2, Myl12b, Phb1, Rpl14, Vat1, Camkv, Bcas1, Eif2s3x, Selplg, Aldh2, Cox7c, Tubb5, Uba52, Pfkm, Gaa, Tle5, Arl3, Rasl10b, Pcp4,
Rps4x, Got1, Mfge8, Fth1, Pkm, Bex2, Ykt6, Eif4h, Itgb5, Rps25, Ubb, Atp5me, Lgals3bp, Sdhc, Snap47, Cox7b, Hras, Atp6v1b2, Tpi1, Git1, Bhlhe40, Dynll2, Olfm1, Atp6v1e1, Rps12-ps3,
Rpl10a, Rps24, Acox1, Atp6v1g2, Vsir, Ube2m, Psap, Sparc, Bex1, Rpl4, Atp6v1g1, Ptgds, Acot7, Nfe2l1, mt-Co2, Eif3k, Rps19, Suclg1, Ndufb7, Enpp2, Rpl7a, Oaz1, Rpl11, Calm3, Rplp1,
Eno1, Ndufb10, Gm12896, Gnas, Eef1a1, Ckb, Gpx4, Ndufa10, Limd2, Rps29, Ctsz, Rpl17, Calr, Rnd2, Fabp5, Rpl34, Tceal3, Gm15772, Rpl36, Arhgef4, Atp5f1c, Prpf19, Eno2, Rpl29, Pde10a,
Mt1, Sparcl1, Pabpc1, Clu, Penk, Necab2, Atp5f1a, Crym, Gpi1, Atp5if1, Rps3a1, Atp9a, Aco2, Cox8a, Ckmt1, Lrrc17, Thra, Rpl21, Otub1, Selenow, Rpn2, Rpl37, Rpl7, Ik, Atf4,
Gm4202, Hsp90ab1, Coxfa4, Atp5mg, Rps5, Rrp1, Scd1, Ppp1r1b, C4b, Mlf2, Tubb4a, Rpsa, Anp32a, Nudcd3, Fcrl2, Cplx2, Rps27rt, Rpl27, Trf, Unc13c, Hpca, Tmsb4x, Rps28, Eef1g, Sdha,
Swi5, Cox7a2, Gm5148, Syt5, Rap1gds1, Rpl27a, Ftl1, Set, Rpl5, Cuedc2, Arhgdia, Ca11, Ass1, Tceal5, Slc32a1, mt-Co1, Rpl30, Rpl37rt, Chd3, C1qc, Rpl9, Sod1, Trem2, Stmn3, Ndufs2,
Erdr1x, Rrp7a, Cspg5, Grcc10, Galnt16, Ubl5, Atp5mc2, Agap3, Gpr88, Mdh2, Rasgrf1, Rps20, Tubb2b, Hnrnpul2, Csrp1, Npc2, Hdac11, Pomp, Chmp4b, Arf3, Lgmn, Ndufa12, Eif1, Rprm, Rps13,
Gap43, C1qa, Mapk3, Prrt2, Rpl26, Ap2m1, Rpl10, Atp5pd, Rasd2, Kif5a, Naca, Fus, Gng7, Eif4a1, Eif3c, Tceal6, Tpt1, Gm15500, Nsg1, Gdi2, Fkbp8, Lynx1, Rps10, Sdf4, Rps27a,
Mag, Rps16, Itm2c, Glul, Wwc1, Chgb, Rundc3a, Lars2, Rapgef4, Eif2ak1, Eef2, Csf1r, Rpl23, Tmsb10, Atp5po, Vtn, Atp5mf, Ppp1r9b, Pdia3, Rack1, Rpl19, Hap1, Ndufb4, Edf1, Cx3cr1,
Rpl37a, Nsg2, Prdx1, Rpl38, Tyrobp, Phactr1, Schip1, Pltp, Cpne5, Sqstm1, Nudt3, Rpl35, Pfkl, Rpl18, Mobp, Lrpap1, Cxcl12, Lzts3, Capns1, Ndufs5, Laptm5, Mras, Cox6c, App, Stmn1,
Gstm1, Bex3, Eef1b2, Cnp, Rps15a, Psmb5, Caly, Psmc5, Akr1a1, Rpl18a, Vcp, Rpl15, Tmed9, Gnal, Psmb4, Pdap1, Gp1bb, Ppp2r1a, Rps15, Pde1b, Ly6e, Dctn2

Down-regulated or lower (495):
Ywhab, Slc6a17, Abr, Fam107a, Ubr3, Ahcyl1, Tsc22d3, Rgs7bp, Rtn4r, Nrn1, AI593442, Myo5a, Dnm3, Rnf187, Gria3, Cpe, Leng8, Epha4, Gm28438, Dpysl2, Ildr2, Ppp3r1, Lrrc58, Kcnc2, Rpl31-ps8,
Sfpq, Unc13a, Camk2n2, Gad1, Atp2a2, Arl8b, Celf4, Cacna1e, Dnajc6, Sptan1, Pten, Pja2, Gm42669, Zfp365, Arhgap33, Nrxn1, Nlk, Hectd4, Rere, Ppm1l, Hmgcs1, Shank3, Sh3gl2, Atrx, Dlg2,
Shisa7, Ctnnd2, Impact, Pbx1, Luzp2, Rtn3, Eid1, Adgrb1, Calb1, Gda, Lypd1, Prkca, Cpeb4, Paqr8, Wasf3, Fut9, Rab3c, Syt4, GM10801, Ndfip1, Mllt11, Plekhb2, Tmem132a, Spin1, Hdgfl3,
Actr2, Pde2a, Kcna2, Nrxn3, Rab6b, Prnp, Arnt2, Plcxd2, Agap2, Mid1, Pex5l, Syt11, 6430548M08Rik, Pak1, Ipcef1, Ids, Atp6v0a1, Gria2, Hpcal4, Cnksr2, Clip3, Rnf14, Luc7l2, Sphkap, Usp22,
Celf2, Stum, Zfp106, Bmpr2, Acsl3, mt-Nd3, Lingo1, Etnk1, Diras2, Aatk, Psd3, Atp2b1, GM10718, Atp1b1, Ddx3y, Slc24a2, Arl8a, Lmtk3, Syngap1, Cpeb2, Prepl, Tnr, Abi2, Adcy1, Bpnt2,
Vsnl1, Mturn, Spock2, Prkacb, Syt13, Trim2, Psd, Grin1, AW822252, Pcmtd1, Camsap2, Vamp2, Paip1, Kif1b, Ogfrl1, Nptn, Scd2, Prrc2a, Camta1, Prkcb, Rpl10-ps3, mt-Co3, Tmem106b, GM10719, Serinc1,
Ddx17, AC149090, Uba52rt, Slc6a1, Spred1, Pcdh7, Kalrn, GM10800, Srrm2, Sort1, Megf9, Mapk1, Ttll7, Sf3b1, Anks1b, Kidins220, Zbtb18, Wasf1, Nrcam, Rasgrp1, Gabra1, Syn1, Syn2, Pacsin1, Tcf4,
Cadm2, Shank2, Tmem65, Snap91, Gm42927, Zmiz1, Purb, Ccni, Gabrb3, Rap1gap2, Apc, Tcaf1, C1ql3, Stox2, Camk2d, Ttyh1, Qki, Rbfox2, Fam171a2, Eif5, Dlgap1, Chl1, Dmxl2, Ptprs, Dgkz,
Pafah1b1, Pclo, Efr3a, Ap2b1, Neurl1a, Ppp3cb, Usp9x, C1qtnf4, Kif5c, Nell2, Ube3a, G3bp2, Srgap3, mt-Nd2, Kif1a, Lpgat1, Wdr7, Kcnq2, Dact3, Gm7336, Gm17131, Eif1ax, Smg1, Ppp2r2c, Dnm1,
Napb, Cck, Satb1, Tspan7, mt-Nd5, Prkar1a, Reep5, Itgav, Pde1a, Prkce, Tmem47, Fbxw7, Rims3, Pter, Gpm6b, Ntrk2, Grm5, Map1b, Trim37, Camk2n1, Ntm, Osbpl1a, Cdk17, B4galt6, Tsc22d1,
Atp2b2, Nrip3, Huwe1, Prickle2, Pum2, Adam11, Sez6l, Cadm1, Cdc50a, Gm12918, Sv2b, Rock2, Slc39a10, Tulp4, Snph, Cdk14, Kras, Scn1b, Opcml, Mbnl2, Negr1, Bsn, Gmfb, Tmod2, Aff4,
Cntn1, Tspoap1, Atp1b2, Nrsn1, Pak3, Lhx2, Fam163b, Pkia, Tmem178b, Smim13, Rab2a, Unc80, Cacna2d1, Atp2c1, Rab6a, Zyg11b, Ogt, Syt7, Nptxr, mt-Atp6, Azin1, Rgs17, Gm28661, Ypel3, Trank1,
Cdkl5, Cx3cl1, Pam, Aplp2, Kcnq3, Marf1, Frrs1l, R3hdm1, Clcn3, Htra1, Lmtk2, Son, Disp2, Gnai1, Zranb2, Cnr1, Map4, Serpini1, Tia1, Id2, Snhg11, Atp11b, Cds2, Inpp4a, Homer1,
Calm1, Celf5, Rabgap1l, Atp6v0c, Lonrf2, Fam81a, mt-Nd1, Pgm2l1, Iqsec2, Grin2a, Fscn1, Nfix, Marcks, Ttc14, Dclk1, Dgkb, Slc1a2, Ptprd, Tm9sf3, Zfr, Nckap1, Gpr26, Ncdn, Grik5, Pafah1b2,
Cd47, Itpr1, Msi2, Atp2b4, Fasn, Csnk1a1, Plppr4, Ywhaz, Slc17a7, GM10717, Cdc42bpa, Herc3, Prrc2b, Basp1, Ddx5, Dnajb14, Serinc3, Sorl1, Hivep2, Ssbp3, Trnp1, Sptbn1, GM10721, Add1, Celf1,
Zfand5, Gls, Hycc2, Fam171b, Clstn3, Oxr1, Pink1, Gpm6a, Ppp3ca, Trim9, Ccn3, Map2, Grk3, Srcin1, Cacnb4, Pcsk2, Cacna1a, Uhmk1, Mef2c, Slc23a2, Nrxn2, Ttc3, Cdk5r1, Ptp4a1, Ttyh3,
Slc12a5, Eef1a2, Atxn7l3, Iqsec1, Ube2d3, Syt1, Pitpnm2, Necab1, Gm10175, Chpt1, Arhgap32, Gm9843, Peg3, Itfg1, Epn1, Cabp1, Gnao1, Dlgap3, GM21738, Strn4, Eps15, Nptx1, Snap25, Enc1, Abcc5,
Btbd3, Ywhag, Atp6ap2, Nbea, Slc4a10, Nsf, Akap11, Golm2, Wasl, Kctd12, Astn1, Aak1, Mmd, Dock3, Epb41l1, Atp8a1, Shank1, Gnl3l, Cmip, Atp1a3, Celsr2, Eif4a2, Reps2, Mtpn, Ywhah,
Kifap3, Cplx1, Gnaq, Atp6v1a, Gm10163, Fgd4, Stxbp1, Gabbr2, Tmem181a, Cyria, Tuba1a, Cbx6, Synj1, Spag9, Hsp90aa1, Rtn4, Glrb, Rnf11, Mpped1, Matr3, Arglu1, Epm2aip1, Adgrb2, Gsk3b, Ppm1e,
Scn2a, BC005537, mt-Nd6, Sub1, Tmx4, Nt5dc3, Sobp, Cltc, Ppp1cb, Elavl4, Selenot, Scn8a, mt-Nd4l, D430041D05Rik, Nopchap1, Mal2, Ddn, Grin2b, Cyfip2, Ptprz1

Gene list: Bexarotene Cortex GSE77569
Study: GSE77569
